VN1R2 knockdown 96h HA1E
Homo sapiens, Enrichr library L1000 Kinase and GPCR Perturbations

Set type: genes differentially expressed after knockdown, knockout, mutation or overexpression of the named gene
Resource: https://clue.io/

Up-regulated or higher (300):
AATF, ACAN, ACSBG1, ACSM1, ADAM10, ADAM23, ADGRE3, AFG2B, AGGF1, AK1, AKR7A2, ALDOB, ALPI, ANGEL1, ANGPT4, AP3S2, APOA1, ARFIP1, ARHGAP6, ART4, ATG2A, ATP13A1, ATP5F1D, ATP8B2, ATXN3,
AVPR2, BABAM1, BET1L, BRMS1, BTN2A1, BZW2, CACNA1S, CACNB2, CALCB, CAPN15, CARD8, CBL, CBX8, CCDC22, CCDC40, CCNB2, CCT8L2, CDC25C, CDH15, CDH19, CDH5, CELF1, CEP170B, CHIA, COLEC10,
COX17, CSF2, CSNK1G1, CTNNA1, CUL3, DBR1, DDX24, DEAF1, DEFB126, DIO3, DLGAP1, DMD, DPF2, DRC9, DSTYK, DTNA, EDA2R, EDRF1, EEF1G, EFCAB11, ELP3, ENOX1, EPCIP, ERP44, ESPN,
ESRRA, ESRRB, FABP2, FAF1, FAM120C, FAM182B, FARS2, FBXO24, FGF22, FGF6, FH, FHOD1, FIRRM, FKRP, FN1, FOXN1, FOXP3, FRMPD1, FYCO1, GAB2, GAPDH, GART, GEMIN7, GOLGA8H, GOSR2,
GPR4, GPR50, GRB10, GSTT4, GTF2F2, GUCA2A, HOOK1, HSP90AA1, HTN3, HTR1F, HTR5A, IDH2, IFNA6, IGKV1-5, IKBKB, IL17B, INHBA, INTS3, IQCK, IRGC, ISG20L2, ISOC1, ITGA2B, JADE2, JPT2,
KANSL2, KATNA1, KHDC4, KIAA0087, KLHL21, KLHL28, KLHL4, KNTC1, LAMA3, LAMP1, LAMTOR2, LARP4, LCMT2, LDHC, LETM1, LIMK2, LMF2, LOC100130331, LOC100294145, LOC100507619, LOC441204, LOC646934, LOC79999, LONP1, LRAT,
LRRC37BP1, MAFF, MAGOH, MGAT4A, MIA3, MKRN7P, MOB4, MRPL22, MRPL3, MRPL39, MRPS15, MT4, MUM1, NDUFAF4, NDUFS8, NFKB2, NOS2, NPHS1, NPTXR, NR0B2, NR3C1, NR5A1, NRF1, NUDT7, NUP85,
ODAD2, OR7E24, OSGEP, PAOX, PARG, PCSK5, PDLIM1, PDZD2, PEX16, PFN1, PIERCE1, PIGO, PIK3R3, POLG, POLH, POLI, POLR2F, POU2F1, PPFIA2, PPP2R5D, PPP3CA, PRDX6, PRMT7, PRUNE1, PSMD9,
PSPN, PTGER2, PTPRS, PTTG1IP, PVT1, RAC1, RACK1, RAD51, RBP3, RELA, RFC3, RNF122, RNF14, RPA4, RPGR, RPL13A, RPL19, RPL24, RPL28, RPL30, RPL34, RPL7, RPL7A, RPLP0, RPLP1,
RPS10, RPS13, RPS15, RPS20, RPS23, RPS24, RPS27, RPSA, RPUSD2, RUVBL1, RXRB, SAMD14, SART1, SAXO6, SDF2, SEC16A, SEMA6D, SETD4, SKAP2, SLBP, SLC16A10, SLC16A7, SLC16A8, SLC20A1, SLC2A10,
SLC9A5, SLCO1C1, SMARCA4, SPACA1, SRSF8, SSRP1, STAM, SURF1, SV2C, SYNRG, TBP, TCP1, TCTA, TDP1, TEDAR, TEX13B, TEX28, TKFC, TLL2, TMEM143, TMEM185B, TMEM238L, TMPO, TNNT2, TOMM70,
TPSG1, TPT1, TRBC2, TRIM8, TRIP13, TTLL5, TUBGCP5, U2AF1, UBC, UBE3A, UNC119, USP24, VEZF1, WDR73, WDR91, WFDC8, WRNIP1, WWP2, YTHDC1, ZDHHC7, ZNF764, ZNF79, ZP2, ZRSR2, ZWINT

Down-regulated or lower (300):
LDAH, RAX, RAPGEFL1, AGAP2, ADRA1A, UBOX5, HR44, ATF7IP, SOX14, PIK3CB, NABP1, DGCR5, GLRA1, OR2F1, KHDC1L, FLJ11710, KCTD9, TSPY1, PGGHG, SLC16A5, TNNI3K, MEAK7, ZNF614, CST8, LRP12,
TRAF3IP2, CTNNA3, PAPPA2, CAPN10, MOS, SEL1L, DOP1A, RCOR3, NR5A2, INHA, CC2D1A, ABI2, KRT84, GABARAPL2, CPA1, CPM, GOLGA8G, CERS2, ZNF358, PPP2R3B, GP9, SLC22A13, SLC27A5, CLDN18, MAGEC2,
KRT33B, ZSWIM8, SLC5A2, DST, KRTAP1-3, CACNA1G, LGALS13, SIRT4, NPHP1, HRH3, TBC1D10B, GRIN2D, SHANK1, AUTS2, SYNGR4, GJA5, FGF16, MVB12B, KCNH4, KCNA2, NCF2, PDE6G, ACADVL, GRM1, ATP2C1,
ADAM22, POU6F1, IL4R, BRINP1, SLC7A8, ZNF208, PRX, NCOA2, SLC38A1, NRG2, SYK, IFNA1, LOC399904, KCNQ4, EPB41L1, IL36R, SNX6, CPLANE1, PIGV, SLC66A1, CELA3A, PMCH, TRPM6, SLC9A8, LINC01565,
MAPK8IP3, ROBO4, BRD7P3, MYH1, OR1D2, ASIC4, NGF, TERF2IP, TRIM17, SLC25A30, ZDHHC8BP, ACVR1B, HTR1B, PARK7, MED13, TTLL3, LRRN2, SOX21, SLAMF8, PSORS1C1, TSSK1B, SOX3, NKG7, C11orf21, ACAP1,
NPVF, CUL9, NR6A1, INVS, PSG4, OR7E47P, MAP3K9, PEX1, THOC5, LDHB, CFLAR, MPL, PLEKHG3, APOBEC3G, N4BP2L1, TMLHE, TBX21, RUNX2, COQ9, NOVA2, ABCC9, RARS2, PPP4R2, AVPR1A, SLC14A2,
SEMA3E, THSD7A, EPOR, GJA1, GABRA6, TECR, ZNF33B, CASR, RAMP3, LARGE1, CNKSR1, WDR45, OR10H2, SYF2, CWH43, RHBDF2, HPSE2, LCN1, ZNF778, PARD6A, MECP2, MTOR, ACTN3, RBM12B-AS1, NAGLU,
DNAJC11, AANAT, RARB, TLR4, SCAMP5, SV2A, IFNW1, MUC1, SLC17A6, YIPF4, BAIAP2L2, RALYL, DOCK5, B3GALT1, SH3GLB1, INTS1, TPST2, ALPL, CRX, ZNF692, CDK5R1, SCN10A, E2F1, BEND5, SULF1,
CCNB1, NCOR1, COXFA4, GRIK3, LIM2, FOXA2, SLC2A11, HHLA2, TRIM62, KCNE1, NDRG3, KCNC1, KLRG1, MAP6D1, COX7A2L, SPICE1, PRSS50, NLK, EHMT2, SLC24A2, ORC4, PGAP1, MRPL4, CCAR2, FOXD3,
PKD2, APOE, CDC25A, ZNF430, RAMP2, CRYGC, SLC23A2, ADAM18, SAA3P, CDX4, NSD3, FDFT1, JUN, LLGL1, PRR14L, INS, ATP9A, LOC100505650, ADGRF1, CYP2A13, HDHD3, SLC14A1, DNASE1L2, PYGO1, ITGB1,
POLR1HASP, RND2, ZNF674, TNK2, SH2D1A, RXFP3, GNAT3, CNTN6, RBM26, ADAMTS6, SLC19A1, CDH18, SEMA3D, GATAD1, MYCL, GRM8, LCOR, PCDHGA9, CASQ1, ACADS, LDLR, KCNK13, PCDHB17P, RDH16, CFAP70,
RASAL2, FOXG1, RPS4X, RORC, RAB3IL1, HTR7P1, NOX3, DAGLA, LAX1, H3-3B, HIF3A, MINK1, GPR135, MUSK, GDF2, FAM13C, PRSS1, PRDM1, CNTLN, IAPP, RHO, PLA2R1, PPP1CB, ECH1, CHRNA3
